CPC016 NPC 24H-BRD-K80348542-10.0
Homo sapiens, Enrichr library LINCS L1000 Chem Pert

Set type: genes differentially expressed after treatment with a drug or compound
Resource: https://clue.io/

Up-regulated or higher (109):
- ABCA5 (ATP binding cassette subfamily A member 5)
- ADM (adrenomedullin)
- ALG12 (ALG12 alpha-1,6-mannosyltransferase)
- AOX1 (aldehyde oxidase 1)
- APBA1 (amyloid beta precursor protein binding family A member 1)
- ARFGAP1 (ARF GTPase activating protein 1)
- ARFIP2 (ARF interacting protein 2)
- ART1 (ADP-ribosyltransferase 1)
- ASCL1 (achaete-scute family bHLH transcription factor 1)
- ATP6V0E1 (ATPase H+ transporting V0 subunit e1)
- BTN3A3 (butyrophilin subfamily 3 member A3)
- C6orf62 (chromosome 6 open reading frame 62)
- CCDC22 (CCC complex scaffolding subunit CCDC22)
- CCL25 (C-C motif chemokine ligand 25)
- CCNA2 (cyclin A2)
- CCND2 (cyclin D2)
- CD209 (CD209 molecule)
- CGGBP1 (CGG triplet repeat binding protein 1)
- CHRM3 (cholinergic receptor muscarinic 3)
- CLCNKB (chloride voltage-gated channel Kb)
- CNTNAP2 (contactin associated protein 2)
- COL1A2 (collagen type I alpha 2 chain)
- COL2A1 (collagen type II alpha 1 chain)
- COL4A6 (collagen type IV alpha 6 chain)
- COLQ (collagen like tail subunit of asymmetric acetylcholinesterase)
- CREBL2 (cAMP responsive element binding protein like 2)
- CRLF3 (cytokine receptor like factor 3)
- CTNNAL1 (catenin alpha like 1)
- CTSK (cathepsin K)
- CYP2C18 (cytochrome P450 family 2 subfamily C member 18)
- DDT (D-dopachrome tautomerase)
- DMWD (DM1 locus, WD repeat containing)
- DPEP1 (dipeptidase 1)
- DPYSL3 (dihydropyrimidinase like 3)
- EI24 (EI24 autophagy associated transmembrane protein)
- ERAP1 (endoplasmic reticulum aminopeptidase 1)
- ETF1 (eukaryotic translation termination factor 1)
- FGD6 (FYVE, RhoGEF and PH domain containing 6)
- GAPDH (glyceraldehyde-3-phosphate dehydrogenase)
- GNAT1 (G protein subunit alpha transducin 1)
- GNS (glucosamine (N-acetyl)-6-sulfatase)
- GPHN (gephyrin)
- ICOS (inducible T cell costimulator)
- IGHA1 (immunoglobulin heavy constant alpha 1)
- IKBKB (inhibitor of nuclear factor kappa B kinase subunit beta)
- ITPR1 (inositol 1,4,5-trisphosphate receptor type 1)
- JAG2 (jagged canonical Notch ligand 2)
- KAT8 (lysine acetyltransferase 8)
- KCNK1 (potassium two pore domain channel subfamily K member 1)
- KCNQ4 (potassium voltage-gated channel subfamily Q member 4)
- KDM5B (lysine demethylase 5B)
- KIF5C (kinesin family member 5C)
- KLHL21 (kelch like family member 21)
- KLHL9 (kelch like family member 9)
- KRT32 (keratin 32)
- KRT84 (keratin 84)
- KYAT3 (kynurenine aminotransferase 3)
- LAP3 (leucine aminopeptidase 3)
- LSM14A (LSM14A mRNA processing body assembly factor)
- MAP2K5 (mitogen-activated protein kinase kinase 5)
- MINDY2 (MINDY lysine 48 deubiquitinase 2)
- MLEC (malectin)
- MPC2 (mitochondrial pyruvate carrier 2)
- MTCL1 (microtubule crosslinking factor 1)
- NABP1 (nucleic acid binding protein 1)
- NFIB (nuclear factor I B)
- NHLRC2 (NHL repeat containing 2)
- NPAS1 (neuronal PAS domain protein 1)
- NPHS1 (NPHS1 adhesion molecule, nephrin)
- NPHS2 (NPHS2 stomatin family member, podocin)
- NR0B1 (nuclear receptor subfamily 0 group B member 1)
- NR0B2 (nuclear receptor subfamily 0 group B member 2)
- NUDT9 (nudix hydrolase 9)
- ODR4 (odr-4 GPCR localization factor homolog)
- OGFOD3 (2-oxoglutarate and iron dependent oxygenase domain containing 3)
- OSGIN1 (oxidative stress induced growth inhibitor 1)
- OXSR1 (oxidative stress responsive kinase 1)
- P4HA2 (prolyl 4-hydroxylase subunit alpha 2)
- PAX8 (paired box 8)
- PCBD1 (pterin-4 alpha-carbinolamine dehydratase 1)
- PDS5A (PDS5 cohesin associated factor A)
- PPM1H (protein phosphatase, Mg2+/Mn2+ dependent 1H)
- PPP1R10 (protein phosphatase 1 regulatory subunit 10)
- PPP1R14D (protein phosphatase 1 regulatory inhibitor subunit 14D)
- PPP2R3A (protein phosphatase 2 regulatory subunit B''alpha)
- PRNP (prion protein (Kanno blood group))
- PSG1 (pregnancy specific beta-1-glycoprotein 1)
- PSORS1C2 (psoriasis susceptibility 1 candidate 2)
- RAD50 (RAD50 double strand break repair protein)
- RASA1 (RAS p21 protein activator 1)
- REX1BD (required for excision 1-B domain containing)
- SGF29 (SAGA complex associated factor 29)
- SLC14A2 (solute carrier family 14 member 2)
- SLCO2B1 (solute carrier organic anion transporter family member 2B1)
- STRAP (serine/threonine kinase receptor associated protein)
- SYK (spleen associated tyrosine kinase)
- SYNRG (synergin gamma)
- TAOK2 (TAO kinase 2)
- TBC1D1 (TBC1 domain family member 1)
- TBXA2R (thromboxane A2 receptor)
- TESK1 (testis associated actin remodelling kinase 1)
- TFCP2 (transcription factor CP2)
- TJAP1 (tight junction associated protein 1)
- TLX2 (T cell leukemia homeobox 2)
- TRPM3 (transient receptor potential cation channel subfamily M member 3)
- UTP14A (UTP14A small subunit processome component)
- XPNPEP1 (X-prolyl aminopeptidase 1)
- XPNPEP2 (X-prolyl aminopeptidase 2)
- ZNF589 (zinc finger protein 589)

Down-regulated or lower (197):
CPA2, ASIC3, GAPDH, RRP8, CTNNA1, FRMPD4, CDK2, YME1L1, GGA1, CLEC7A, AKT1, SINHCAF, DBR1, FGFR1, CDK16, EIF5A, CYP3A4, APPBP2, COPE, SCAND1, HFE, OSER1, DNAJC9, ETS2, RETREG2,
GDI2, CBFA2T2, HNF4A, EPS8, CYP1A1, ABL1, IDH2, ADARB1, ZNF862, CASP2, ALPL, SBSPON, EPRS1, APOL5, CNTLN, ETV5, EPX, RAB27A, TMA16, MAPKAPK5-AS1, YJU2, PDLIM1, CALM1, CRHR2, CENPN,
CHRDL1, DHRS2, DCAF11, FBXO38, ELOVL6, EPAS1, COPS2, PGRMC1, DBT, CHKA, DIAPH1, NET1, NAV2, ARHGAP25, BLCAP, ACAA1, BDH1, RPL39L, ADCK2, BABAM2, NPBWR2, RADX, ESR2, ERBB2, CENPC,
CLPX, CALY, LINC00574, FAM182B, VCAN, DOCK6, DOCK5, POP4, NR2F6, RBM15B, BTG3, FAXDC2, TCAF1, ADAR, NTRK2, ABCF3, ATRN, PNLIPRP2, C1orf56, ARL1, CHST5, AKR1C1, PMPCA, CDKN2D, BATF,
DNAJC1, ASGR2, NGRN, ZNF91, CLTCL1, KIFBP, GNB5, CRK, CDC25A, DLGAP1, FBXO11, RAB3A, MCTP1, COL8A1, CRY2, CALM3, FAS, DNAJB12, IGFBP1, RARB, ABCC3, ASCL1, TJP1, HSP90B1, BARX2,
CALR, ARHGAP28, GABRR2, CSNK2A2, SLC25A16, ASPH, CCHCR1, IKBKE, IDH3G, H2BC12, CNOT4, ST3GAL6, PRB1, CD27, EP400, LMF2, KIF1C, CA12, FN1, ATXN3, RAI14, ZNF821, ACO2, APOC4, TLR4,
PTK2, NOP14-AS1, CNTNAP1, DKC1, EML3, CELF2, CACYBP, KIF14, CASC3, THAP11, ELP5, NAXD, CFAP410, ARHGAP33, CPLANE1, CASP3, ADGRE3, UBE3B, NRIP1, CUL9, BNIP3L, PPP1R13B, CD52, ATP6V0A2, CDKL3,
ITGB3, DOK4, CADM4, CIB2, CRYBB1, CPNE6, CLTA, IGFBP6, FLJ11292, CCN2, IGFBP2, DEPDC5, DLGAP4, HOOK1, CRISP3, TSEN2, CAPN3, DPT, CLCN7, COIL, CASQ2, GID8
